Gene set: FADS1
Species: Homo sapiens
Database: Harmonizome dataset LINCS L1000 CMAP CRISPR Knockout Consensus Signatures
Description: fatty acid desaturase 1. The protein encoded by this gene is a member of the fatty acid desaturase (FADS) gene family. Desaturase enzymes regulate unsaturation of fatty acids through the introduction of double bonds between defined carbons of the fatty acyl chain. FADS family members are considered fusion products composed of an N-terminal cytochrome b5-like domain and a C-terminal multiple membrane-spanning desaturase portion, both of which are characterized by conserved histidine motifs. This gene is clustered with family members FADS1 and FADS2 at 11q12-q13.1; this cluster is thought to have arisen evolutionarily from gene duplication based on its similar exon/intron organization. [provided by RefSeq, Jul 2008] (NCBI Entrez Gene Database, 3992)
Link: https://ncbi.nlm.nih.gov/gene/3992
Set type: gene perturbation
Association: gene-gene associations by differential expression of gene A following perturbation of gene B
Measurement: gene expression by L1000 assay

Increased expression (249):
MAGEA3, ANPEP, AKR1C3, SLC26A2, MEIS2, CHP1, PHACTR2, TIMP3, AKR1C2, RHOBTB3, LOX, HMGCS2, BEX1, SERPINA1, KRT17, HP, C3, GSTA1, MAGEA12, KLF9, ADI1, APOB, FGFR3, QPRT, PMP22,
GNAS, SFRP1, KANK1, SMC1A, FGG, TGM2, TCTA, PDZK1, DSP, SERPINE2, DLK1, AHSG, SRC, ABHD4, MEIS1, APOA2, SPOCK1, STC2, TNS3, POSTN, AFP, TTR, NR2F1, CTNNAL1, ICMT,
ALB, COL4A5, PPL, AKR1C1, PDZRN3, LAPTM4B, APOH, COQ8A, RDX, EFHD1, BST2, SLIT2, MICAL2, ASAP2, AHCYL1, L1CAM, NPIPA1, RGS1, KRT7, BASP1, ZBTB35, DMD, KRT18, COMT, RB1,
CHKA, CHMP6, HSD17B2, CTSG, SCGB2A1, XIC, FOXD1, PFKP, CDH2, FN1, SCGB1D2, IQGAP2, STXBP2, SNX7, SNAP25, MAN2A1, SRD5A1, SERPINA6, HOXB2, ADAM10, CPNE1, NACC2, SFTPC, SIK1, ZNF395,
FOLR1, GRAMD2B, PEG10, DAAM2, ADH1B, CTSA, ZW10, RTL8C, PBX1, GSN, PKM, CERS2, PRKD3, LSS, MMP2, GOLGA8A, CLU, NEAT1, KANK2, GPRC5A, FZD2, ARHGEF12, PI4KA, TMT1A, ADAM12,
CBX1, PSCA, APOC3, ST6GALNAC2, DDIT3, PEG3, SH3BGRL, MPRIP, SDHA, SLC1A3, GPC3, CES1, NID1, EPHX1, BCAR3, BCAP31, MICALL1, PLXNB1, VPS72, GREM2, PFN2, MUC16, IGSF3, PLCB1, CYFIP1,
MN1, MFAP2, ACACA, SLC25A13, CPD, WNT5A, MAMLD1, FGF9, TSPYL4, BCAT1, DEPTOR, FBN1, ACD, FAM3C, TENT4A, SKP2, PDZD2, AMOTL2, MCM5, ALDOA, DHRS11, ZEB2, FAM50A, APOA1, COL15A1,
LRRC32, CERK, KCNN4, MECP2, EHBP1, PER3, PCK1, ECI1, TSC2, GATA2, TLN1, LAMA5, ACTN4, DAB2, ABCF3, NHERF1, EPS8L2, ADARB1, OBSL1, DNAJA3, EZR, PNISR, CDA, FGA, VPS13B,
HERC2, MED12, COL6A1, EIF4G3, IRAK1, MAN2C1, ARHGEF40, LMNA, DVL3, DROSHA, ELN, PDGFC, HACD2, IGHMBP2, ITIH2, MFAP5, NNT, TENM3, HUWE1, CADM1, MAOB, ANP32E, CIB1, GRHPR, HDAC5,
FBLN1, SLC37A4, SOX11, CLIC3, SOX10, ELP1, SPSB3, AP1S2, TRIO, NR4A2, SLPI, VTN, ADIPOR2, NUSAP1, DAPK1, AXIN1, PAX6, SPINK1, PLXND1, DHRS2, PRKCA, KRT8, CRTC3, DAP

Decreased expression (249):
H2AC6, CXCL8, RGS10, LXN, CXCL14, CASP10, LSM5, E2F2, CXCL1, CEACAM5, LTB, CCL20, CSGALNACT1, PRR7, BCL2A1, NTRK2, CCN2, STEAP1, MMP12, LY96, RNASET2, CXCL5, RXYLT1, ASNS, SAT1,
EIF1AY, CYBB, SLC12A2, DNAJC12, ACP5, EIF5A, KLK10, H2BC5, TUBB2B, NPM3, RARRES1, RPS4Y1, IFI6, NFKBIE, MMP9, TUBB2A, PCDH9, MLF1, ANXA3, SKIC8, TSPYL5, NEBL, CSTA, LPAR6, IGFBP2,
PRUNE2, JPT1, HOPX, IL13RA2, RUBCNL, MSMO1, GALNT6, RELB, NUDT4, NPY1R, CD300A, BPHL, CHI3L1, FCGBP, MUC2, CDH1, MAPKAPK5-AS1, S100A8, PDZK1IP1, SELENOW, GALC, TNFAIP6, LYRM4, LST1, H2BC12,
LBH, RLN2, GTPBP8, C1orf54, PLN, CLIC1, CYTL1, F12, RBM47, PELI1, CXCL3, ALDH5A1, FGFR1, CD99, TMEM14B, LAPTM5, CTSS, RPL36, PARM1, H1-2, DDX11, PLGRKT, MARCKSL1, ZNF140, PSAP,
ITM2C, SNHG32, DSG1, TIMM9, F2RL1, IRF7, TXNDC9, BID, ATF3, POLR1D, ATP10B, LYZ, IL27RA, PPP2R3C, CHI3L2, CDC42, ZNF226, PTPRN2, SLC44A4, PCSK1, G0S2, LCK, GYPC, DMAC2L, H2BC9,
CEBPG, PCCA, CEMIP, FCGR3B, DLST, AHSP, GRK5, RGCC, ISG20, TM9SF3, CCND2, MMP3, AIF1, NFE2L3, BIRC3, MGP, CXCL6, CDKN1A, CCNA2, UPP1, SOD2, SELL, CYRIA, TBX2, NOTCH3,
ADM, DLD, BCL11B, CEP15, ASCL1, RAB11FIP1, KCNJ2, PLA2G2A, LGALS4, TSPAN8, GSDMB, MREG, PSME1, CYP39A1, VWA5A, MRS2, KLK3, ZSCAN18, ARPC3, SLC1A1, FYB1, GCH1, PGGHG, OPN3, THEMIS2,
IL13RA1, PALLD, TMEM176B, GUCY1A1, RNASE6, DSC2, BUD31, AMMECR1, DYRK4, IER2, PPBP, TMEM38B, GIMAP6, LSM2, STK17A, CRABP1, USP15, S1PR1, ACP3, TCIM, SYBU, PRPF4, GNPTAB, NSG1, DKK3,
NEDD9, LAMP3, HSPA2, RCBTB2, RCAN1, CXADR, TESC, GSPT2, IL32, LCN2, DDX10, RETREG1, SPATA7, ABCA12, SPINK4, TMEM100, EPB42, REG1A, LGALS13, PCSK1N, ZNF593, ORC4, EVI2A, BCL3, SIRT5,
RGS3, CD52, LY75, CREB5, DSC1, BMP7, POMZP3, KLK5, MNDA, DAXX, NPM1, NCF2, TNFAIP3, ELOVL4, CHST2, GIMAP4, NUP58, GALNT3, CLEC4A, ACTR10, KLF10, MAOA, RAB25, LEFTY1
